Hepatic Stellate Treated Tgf-Β GSE151251 1
Homo sapiens, Enrichr library RNAseq Automatic GEO Signatures Human

Study: GSE151251
Set type: genes differentially expressed between conditions of a GEO RNA-seq study

Up-regulated or higher (250):
BHLHE40, CLTCL1, PLS3, LDB3, EGR2, THBS1, ACTG2, NREP, DIXDC1, MTCH1, MFAP2, CADM1, STK38L, ELN, TPM1, EFNB2, KRT7, APBB2, CDH2, OSBPL6, COL16A1, SGK1, FOXN3, PGM2L1, NT5DC2,
TES, SPHK1, AVEN, AUTS2, PRDM1, KLF10, GAS7, SLC19A2, NRG1, ITGA1, RASGRP3, ARHGEF40, BNIP3, DCLK2, ESM1, ITGB3, KIAA1755, RUNX1, JADE1, SLC38A5, P4HA3, TRIM62, NETO2, ITGBL1, IL11,
ANKLE2, SLC35F2, PAWR, KIF26B, ACTA2, SLC1A4, NUAK1, JPH2, CCN2, SAMD11, LIMS1, CH507-42P11.8, GADD45B, P4HA2, NOX4, ACOX3, SEMA3C, OSBPL10, PCDH10, IER3, AGPS, COL5A1, UBASH3B, PTPRN, TGFB1,
NGF, HSD17B6, COL7A1, SNX30, ACTC1, FOXP4, RAP1GAP2, PTHLH, IFFO2, SERPINE1, ALDH1B1, PMEPA1, EDN1, GATA6, SERPINE2, FRMD6, SH3PXD2A, VDR, COMP, CBLB, COL11A1, PFKFB4, SYNM, MYOCD, DNAJB9,
BMAL1, THBS2, AMIGO2, PDLIM5, SRPX2, FERMT2, AK4, DOCK10, NTM, PDGFC, IGF1, PCSK7, PLCB4, NPTN, ARHGAP32, FOXP1, SLC46A3, SEMA7A, SCD, COL4A1, KLF7, SPOCK1, SYNE1, CSRNP1, SYNPO2,
SLC41A2, CREB3L2, SPECC1, SLC7A5, TNFAIP6, ITGA11, LMCD1, CSRP2, CELSR1, TGFBI, PLXDC2, GALNT10, INSIG1, PTGS2, CEMIP2, TSPAN13, DSP, ATP10A, HHAT, MICAL2, ERN1, TENT5A, ADAMTS6, ADAM12, PXDC1,
IGFBP3, XYLT1, RFLNB, CRLF1, ZNF365, FBLN5, CALD1, CSRP1, CDKN2B, KCTD11, TNS1, TENM3, SKIL, GFPT2, CNN1, NALCN, LRP12, DYSF, ACVR1, LTBP2, PLN, ETV4, HS3ST3A1, TCF4, RMDN2,
TSPAN2, FAP, ABTB3, VCAN, FLNB, MDFI, AHCYL1, FIBCD1, APCDD1L, TNC, LRRC17, PRR5L, PALLD, KRT18, AOPEP, PPP1R13L, CDH6, MEGF6, SSC5D, PLOD2, ENC1, E2F7, COL8A1, INHBA, DACT1,
HERPUD1, KCTD15, INTS13, ARSI, CCNA2, ADAM19, IFNWP19, DDIT4, TAGLN, PAG1, COL3A1, DYRK2, NEK7, CTPS1, NKX3-1, MYH11, ETV6, DCBLD1, KCNH1, FKBP11, UCK2, TIMP3, KCNG1, JUNB, PFKFB3,
SMOC1, FSTL3, LPCAT2, LGMN, ANKRD1, STK17B, XRCC4, RUSC2, ZSWIM4, LMO4, BRIP1, SNAI1, NT5DC3, ATXN1, SMAD7, COL4A2, MMP2, TUFT1, NXPH4, FN1, OLFM2, SPDL1, FZD8, PPME1, SPSB1

Down-regulated or lower (250):
ABCA8, ABCC1, ABCC4, ADAMTS1, ADAMTS5, ADAMTS7, ADAMTS8, ADAMTSL4, ADARB1, ADCY3, ADM, AHRR, AKR1B1, AKR1C1, ALDH1A3, ALDH2, ALDH3B1, ANKRD33B, APOL6, ARHGAP29, ARNT2, ARSJ, ATP2B1, C11orf87, C1QTNF1,
C1R, C1S, CAMK2D, CAMK2N1, CASP1, CASP4, CASS4, CAVIN2, CCBE1, CCDC80, CCN4, CDC42EP4, CEBPD, CEMIP, CHRM2, CITED2, CLDN1, CLDN11, CNKSR3, CNTNAP1, COL4A5, COL4A6, CPED1, CSF1, CTSC,
CXCL10, CXCL8, CYB5A, CYP1B1, DAB2, DCN, DENND2A, DENND3, DPP4, DTX3L, DTX4, DUSP6, EFNA5, EFNB1, EGFR, ELL2, EPAS1, EPB41L2, ERAP1, EYA4, F2R, F2RL2, FAM43A, FARP1, FAXDC2,
FGFR4, FHL1, FMN2, FTH1, FTL, G6PD, GABARAPL1, GALNT15, GALNT5, GBP2, GBP3, GFRA1, GLRX, GPC1, GPR176, GPR37, GPRC5A, GPRC5B, GREM1, GRK5, GSDMD, GYG1, HEBP1, HEG1, HGF,
HHEX, HIPK2, HLA-E, HRH1, HS6ST1, HTR7P1, ICAM1, IFITM2, IFITM3, IGFBP4, IGFBP5, IL1R1, IL6R, KCNJ2, KIAA1217, KIT, LAMA5, LAYN, LGALS3BP, LHFPL6, LIFR, LIMD1, LPAR1, LPCAT1, MAN1C1,
MAP3K5, MATN2, MCC, MDK, MFSD6, MGAT5, MGST1, MITF, MR1, MRGPRF, NABP1, NBPF3, NCKAP5, NDRG1, NFIL3, NID2, NIPAL3, NMT2, NQO1, NTN4, NXN, OLFML2A, OLR1, OSR1, OXTR,
PALM2AKAP2, PARP14, PCDH18, PCDHGC3, PDE1C, PDE5A, PHLDA1, PISD, PKDCC, PKIG, PLAT, PLAU, PLEKHA4, PLEKHA6, PLEKHO2, PLK2, PLPP3, PLPPR4, PMP22, PPARG, PRDM8, PSMB8, PSME1, PTGER2, PTPRM,
PTX3, QSOX1, RAB11FIP1, RBPMS, RDH10, RGCC, RHOBTB3, RIPOR3, RND3, RPS6KA2, SDC4, SELENBP1, SERPINB2, SERPINB9, SFRP1, SGSH, SHANK2, SHC3, SIK2, SIX1, SLC12A8, SLC40A1, SLC43A2, SLITRK5, SMAD3,
SNN, SOCS1, SOD2, SPATA13, SQOR, SSH3, STAMBPL1, STAT1, STC2, STIM1, STOM, SULF1, SVEP1, SYTL2, TAP2, TAPBP, TBXAS1, TCF21, TEK, TFPI, TGFBR2, TGFBR3, THSD4, TJP2, TM4SF1,
TMCO4, TMTC1, TNFAIP2, TNFAIP3, TNFRSF11B, TNFRSF19, TNFRSF1B, TNFRSF21, TNS2, TNS3, TRIM22, TRIM25, TSPAN9, TXNRD1, UBA7, UGCG, USP44, VAMP5, VSIR, VWA5A, WARS1, WFS1, XPO6, ZC3H7B, ZFP36L2
